Organism: Homo sapiens
Source: BioGRID ORCS
Library: Human CRISPR Library v.1.1 (CRISPRn, knockout, Cas9)
Format: Pool, negative selection
Genes scored: 17995
Analysis: BAGEL
Hit criterion: Score.1 (Bayes Factor) > 0.0
Study: Behan FM (2019), PMID 30971826

Hits (1699):
VPS25, VCP, UBL5, UBE2I, UBA52, POLR1F, TOP2A, THOC2, SRSF7, SRSF3, SNRPG, SNRPF, SNRPE, SNRPD3, SNRPD1, SNRPA1, SF3B5, SF3B3, SF3A3, SF1, SARS1, RUVBL2, RPSA, RPS7, RPS4X,
RPS3, RPS28, RPS23, RPS20, RPS15, RPS14, RPS12, RPP38, RPL8, RPL5, RPL37A, RPL36A, RPL34, RPL32, RPL26, RPL23A, RPL23, RPL21, RPL18A, RPL15, RGPD6, RFC5, RAN, RAD51, QARS1,
PUF60, PSMA6, PRPF38A, PRPF19, PPWD1, POLR3B, POLR2K, POLR2B, POLR2A, POLD1, PLK4, PHF5A, PHB1, NUTF2, NPIPA5, SNU13, NEDD8, MAD2L1, LSM5, LSM3, LSM2, LCE1E, KIF23, KIF11, IARS1,
HSPE1, H2BC15, H2BC7, H2BC3, GPX4, GAPDH, FAM86B1, EIF4E, EIF4A3, EIF3F, EIF1AX, DTL, DHDDS, DBR1, DARS1, CPSF3, CDC27, CDC16, CCNK, SPOUT1, BCL2L2-PABPN1, BANF1, AURKB, ATP6V0C, ATP2A2,
ANAPC10, ALG1L1P, ABCE1, NCBP2, TTC27, SRSF2, UBE2M, SNW1, RPL19, RRM1, CRNKL1, WEE1, PCNA, PCID2, RPL3, XAB2, CKAP5, ACTR1A, STAG1, CDC23, NOP16, MED6, YARS1, ATP6V0D1, NAA50,
RPL27A, MFAP1, PSMG4, SMU1, ALDOA, ABCB7, RBM14, DYNLRB1, DKC1, CDK4, U2AF1, XRCC6, RPS8, GSPT1, TXNL4B, TUBGCP4, NUBP1, MAK16, NOP58, SOD1, NSF, EWSR1, PSMA2, EIF5A, RPS15A,
YBX1, PRELID1, PSMB3, TIMM9, SF3B2, RACK1, TRMT112, ACTR10, EEF1A1, SF3B6, RCC1, METAP1, TRNT1, HSPA9, RPL31, WDR1, CPSF2, RPS19, RPL30, UTP6, PRAMEF6, VPS28, RPS21, PHB2, GPN2,
RPL10A, RPLP1, PSMA7, NARS1, LONP1, CSE1L, PPP4C, PAFAH1B1, RPS16, RPA3, CIAO3, NAA38, CIAO2B, CHMP2A, ISCU, MED20, PAK1IP1, WDR33, CDC7, OGT, SS18L2, SRP54, SPC24, RPL36, ORC6,
PSMD3, PPIL1, SEC13, COPB1, PSMA3, GEMIN6, SRP19, BIRC5, UFD1, RHEB, POP5, H2AC14, RPF2, PLK1, CCT8, DDX56, ALG2, PSMD11, MED31, POLR2C, KARS1, MIS12, PGAM1, POLR3H, EIF2S3,
WDR77, NUF2, ARMC7, RAD51C, ERH, EEF2, ARF4, GTPBP4, UXT, RPAP1, FARSB, LAS1L, LUC7L3, KRTAP5-10, PRC1, DHX15, RPL13, GINS2, ARIH1, NIP7, POP4, BUB3, RPL7A, EIF3A, NUP93,
PPIL2, SSU72, VARS1, RTF2, IGBP1, POP1, TSR2, RPS11, DAD1, LYRM4, BRF2, ATP5F1A, MARS1, SNRNP25, COPB2, RPL11, UPF2, H2BC9, GUK1, MYC, ATP6V1A, ZBTB35, COPS5, ELL, TSLIG1,
HSPD1, EIF4A1, CDK1, MED11, RRN3, RPA1, KAT8, SMC1A, LSM7, RPL17, AARS1, FAU, ALG1, PRELID3B, TAF6, NPM1, SF3B4, MED4, PSMD6, POLR2G, WDHD1, TONSL, EIF3B, CINP, GPKOW,
NAT10, GGPS1, CDC20, RBMX, NCBP1, SUPT5H, DHX33, INTS9, GRPEL1, EIF3D, SUPT16H, TICRR, LCE2A, TUBB, USPL1, PRMT1, CCT6A, POLR2D, GINS1, DDX47, UBE2N, NAA15, CCND1, TOPBP1, CDK9,
CTCF, MCM7, SNRPD2, ERCC3, GTF2A2, RPL12, EIF6, POLR3A, TUBG1, SART3, PRPF38B, PRIM1, SNF8, ESPL1, GTF2E1, SPCS3, ZNHIT2, NSL1, CDT1, RBBP5, MCM2, EFTUD2, NUP155, ACTL6A, EIF1,
PKMYT1, CCNA2, USP39, ANAPC1, POLA2, MOB4, FIP1L1, HSCB, CCT3, PSMA1, EIF3I, DDX49, CENPM, DDOST, RPL7, LTO1, NCAPG, FLI1, ECD, HNRNPK, NOP14, TBCB, HNRNPL, BYSL, CTDP1,
EIF2B4, TAF1B, BUD23, U2AF2, THOC7, RINT1, SEPSECS, AATF, TUBGCP2, NDOR1, CDIPT, PSMC3, MCM3AP, COPS2, CTR9, SMC6, TIMM13, SLU7, NAPA, RBM25, CFAP298, TUBGCP3, SPDL1, SPC25, TIMM10,
PPP1R8, GNL3, SMC3, XRCC3, NCAPD2, TOP3A, HAUS1, NSA2, NRDE2, LETM1, HAUS5, TRAPPC1, INCENP, NIFK, NUS1, CDC42, COPS6, RPS5, RAE1, MFN2, CHCHD4, GEMIN5, RFC2, GINS4, RRP9,
IPO11, CLP1, PMF1-BGLAP, SACM1L, MDN1, SNAPC5, LSM4, GEMIN8, CHAF1B, AFG3L2, PSMC4, SNAPC3, ERCC2, DDX54, POLD2, TP53RK, HEATR1, ATP5F1D, TTC1, WDR43, CENPW, PMF1, SRSF1, TRA2B, XRCC2,
TERF1, MED28, DHX9, DHX37, DIMT1, SDAD1, PCBP1, GOLGA6A, RCL1, DDX52, WDR18, EPRS1, TBC1D3F, EIF2B2, TELO2, MTREX, METTL16, PKM, NELFCD, ARL2, AQR, PRPF8, NPLOC4, POLR2F, RPA2,
RTEL1, RPP14, EXOSC4, PRPF40A, SRBD1, NRF1, WDR75, RBBP6, EXOSC6, TRIAP1, CENPK, RSL24D1, SNRPB, VIRMA, POLR3K, OSGEP, ATP5F1C, EXOSC2, RBX1, TSR1, ERVW-1, HNRNPH1, EXOSC3, DUT, PNO1,
EXOSC9, KANSL2, SUPT6H, POMP, HJURP, NOP56, CENPA, SRSF11, HCFC1, POLR2H, TBCA, GEMIN7, SNRNP200, GTF3A, ENY2, UTP15, CIAO1, HAUS3, RRP12, RPL7L1, MIOS, ELAC2, GPN1, SAE1, CARS1,
NKAP, RRS1, GARS1, NUP88, GGTLC2, CDC6, PDRG1, FCF1, DDX20, SRPRA, BRF1, ABT1, TOMM22, COPA, RSL1D1, DNAJA3, ACTR2, RPLP2, RPL14, GTF2E2, VPS18, PGGT1B, PWP2, SRSF10, FDX2,
THG1L, INTS11, NCAPG2, ACSL3, PES1, TARS1, TFIP11, KIN, POLR2I, PSMB5, HSPA8, TRAPPC8, AIFM1, TBCD, H3C14, TINF2, RPS24, SMC4, SEC61G, TUBGCP6, CDC123, RFC4, BCAS2, LARS1, MEPCE,
RNF20, ATR, NDUFC2-KCTD14, USP5, PAM16, UBTF, PITRM1, EXOSC7, DYNC1I2, CSNK1A1, DDB1, CHEK1, ZNF705D, TPX2, LSG1, UBA1, RPLP0, ORC4, HTATSF1, UTP25, FBXO5, UPF1, POLR2L, ALG14, RBBP4,
DCTN6, CCNH, MCM6, RPS27A, IGF1R, ORC5, RMP64, PCYT1A, XRCC5, CDC45, NUDT21, PSMG3, WDR70, THAP11, RMP24, INTS5, RPL6, DDX18, DDX59, DDX21, BRIX1, TIMM17A, RAD51B, RNF113A, MAD2L2,
THOC3, SETD1A, HARS1, SENP6, NSMCE1, RFC3, SHQ1, PREB, HAUS7, PPA1, NUBP2, MCM5, DDX41, TOP1, RAMAC, NOP10, CDC5L, RNGTT, PSMB7, PSMD12, DEXI, U2SURP, BPTF, RRM2, PSMA4,
ANAPC5, ATP5PB, RANGAP1, HAUS4, TUT1, EIF3CL, NOB1, LIG1, POLR1C, RIOK2, SEM1, NAA20, SDE2, AURKA, RABGGTB, TXNL4A, RPS9, IMP3, EIF2B3, CTNNBL1, CENPN, WARS1, RBM17, TRMT5, AAMP,
NCAPH2, NSMCE3, XRN2, KNL1, BCLAF1, EIF2B5, LSM6, PSMD2, TRAIP, MRPL34, NELFA, TUBA1B, PRMT5, CCT2, RPL4, PSMB2, SMNDC1, RPS13, DSN1, DONSON, PSMC6, EIF1AD, NXT1, ETF1, GTF3C2,
FECH, CPSF6, GABPA, RHOQ, WDR82, CRCP, FARSA, BAP1, NEDD1, URI1, ZC3H13, TSEN2, EIF5, DHPS, H2AZ1, THOC5, COPZ1, MPHOSPH10, COPE, POLR1B, CFAP20, INO80, IFITM3, PLRG1, MTOR,
NOM1, CENPE, TIMM29, DDX10, PABPC1, PNN, DNAAF10, PPP1R11, INTS2, TRAPPC3, DNAJC17, SYMPK, FBL, SF3A2, NOC4L, GTF3C1, USP7, PNPT1, SNAPC2, TAF1, RAD17, ATP6V1B2, EXOSC8, SRPRB, CACTIN,
RIOK1, PHAX, ATP6V1E1, TIMELESS, PSMB4, TTI1, NOL10, AFG2B, SMC5, SNRNP40, TPRKB, CCT7, SNRPC, UTP20, EEF1G, ANKLE2, TPR, CWC22, EIF2S1, RACGAP1, YJU2, ELOB, PFDN2, CDC37, RRP15,
MED29, SGO1, UBA2, PSMD14, DDX6, UROD, SPRTN, DMAP1, TIMM44, DHX8, RBMXL1, DCTN3, GTF2B, SKIC8, CHERP, PTPA, ATP5F1B, DDX27, PDCD11, SAP18, RBM10, AFG2A, YEATS4, PCBP2, POLR3C,
TPI1, SSRP1, DYNC1H1, CLNS1A, DPY30, WDR24, ALG11, SLC35B1, POLA1, MMS19, FAM32A, RPL22, PDCD7, ATP5MG, ARFRP1, KPNB1, SRCAP, BOP1, NOL7, WDR25, TEX10, MBTPS1, PPP1CB, RPS6, XRN1,
SON, RPP21, RPL13A, MRPS21, RARS1, PMPCB, KRTAP4-4, NOL6, ATP5PO, HAUS6, UBA3, TAF1C, HAUS2, ILF2, SBDS, NOP9, WDR36, CDK11A, GPS1, OSTC, RNF4, SART1, GTF3C5, MTBP, SMG5,
TOMM40, DNAJC19, CDK7, VCY, SUPV3L1, GEMIN4, CIAPIN1, ARF1, SLC7A6OS, EXOSC5, ISG20L2, ZCCHC9, ATP6V1G1, ANAPC4, COX17, RPP30, HYPK, INTS4, STX18, ELP4, CSTF1, UBB, ARGLU1, NDC80, RPL27,
CDK12, PPP1R7, RPS18, SNRNP70, SF3A1, NGLY1, BCCIP, THOC1, UBE2C, MAX, SAMM50, RAC1, CCNL1, MMS22L, RTCB, POLR2E, DDX51, TSEN34, YAE1, GPN3, GOSR2, RNPS1, H2AC15, CDC73, SAP30BP,
DHX36, SYS1, IMP4, CSTF3, POLR3E, GEMIN2, WDR3, GNB1L, BAK1, ILF3, POLR1A, YKT6, H2BC18, DNAJC8, DENR, EIF3J, SPCS2, FNTA, ATP6V1C1, SF3B1, H2BC13, NSMCE4A, 729574, TIMM22, DHX16,
NGDN, SFSWAP, POLR3F, TRIM37, MCM4, HUWE1, LCE1A, BMS1, CCDC59, KANSL3, TXNRD1, ATP6V1D, MRPL45, FDXR, PPP1R10, H2BC4, RBBP8, TSG101, H3C13, FNTB, ATRIP, NUP160, POTEM, CTU1, GPI,
KRR1, IPO7, SKA1, RPL35A, TUBA1C, ORC1, PPIL4, SDHC, ELP1, PABPN1, NUDC, GTF2H1, RNMT, ICE1, INTS1, NUP58, MED22, GBF1, PSMD4, TRRAP, METAP2, ZNF207, DROSHA, LAGE3, DDX39B,
RASA4, MED27, POLE, NUP98, NELFE, PDCD6IP, CSNK2B, PSMC1, PSTK, RNF168, PSMD7, HSP90B1, RRP1, NMD3, NCAPH, MASTL, RABGGTA, USP10, HNRNPC, EEF1B2, IMMT, PSMD13, NVL, RFT1, MRPS33,
DTYMK, TUBGCP5, RNF103-CHMP3, H2AC16, KRTAP5-6, ZNF407, DPH3, RABL2A, NOC2L, KRTAP5-11, RPL37, UBE2D3, CHMP6, HMGA1, TRAPPC5, NHP2, TXN, SEH1L, NUP133, RPL35, EIF4G2, SNAPC1, THAP5, VMA12, OPA1,
TARDBP, BUB1, CHAF1A, GFER, NUCLEOLIN, CPSF1, MRTO4, WDR12, COPS4, DUXA, METTL14, CRIPTO, ANAPC2, MRPS10, FXN, RPS2, CCDC174, DNM2, PSMC2, SMS, GINS3, NMT1, MCM3, TTI2, EIF2S2,
PRR13, MYBBP1A, TAF10, RPS10, ZPR1, IPO13, DOHH, CAPZB, GTF2IRD2B, NUP205, NOL9, H2AC17, CHCHD3, RPN1, RPN2, SRP9, INTS8, POTEJ, BET1, PSMA5, TMA16, MRPS25, C19orf53, MED17, NAA10,
FKBP1A, PPP1R12A, EIF3E, EIF3C, TRAPPC11, TTC4, OIP5, DDX24, UBE2V1, GNL3L, ORC3, NUFIP1, ETV6, MAU2, ZNF335, GTF2F2, UTP18, PRAC1, CENPC, LDHA, POLD3, YY1, NELFB, RPF1, H2BC6,
SCFD1, POTEI, MBTPS2, NAE1, PISD, ZNG1A, BRD4, PELO, SMARCE1, CEBPZ, ELP2, NIPBL, MCPH1, INTS3, APEX2, BUD31, GTF2H2, HSP90AB1, GTF2H2C, NUP214, MCL1, DHFR2, WDR59, MED10, PRAMEF5,
VRK1, DDX11, LTV1, TMEM183A, DDX46, STT3A, CCT5, DBF4, NUP54, PFDN6, GTF2F1, TAF7, ANLN, VDAC2, MED9, MCM10, RRP7A, NSMCE2, ATP6V0B, MCRS1, ESS2, WBP11, YTHDC1, PDPK1, USP36,
UBE2NL, RPL18, RBM42, LCE1F, DCTN2, GTF2A1, H2BC8, GTF3C4, SARS2, SNRPA, LRRC39, DR1, RPP40, EIF3M, EXOC3, ANAPC15, RBM48, DCTN5, CLASRP, SSX1, KRTAP21-1, DSCR4, SRP72, WDR5, TNPO3,
PAXBP1, PPP2R1A, ALYREF, CHMP3, TOMM20, PRPF18, ABRAXAS1, NOP2, IARS2, DHX38, TTK, TAMM41, RAB1B, MED12, ATP6AP1, HNRNPM, ELOC, MNAT1, DCP2, SRFBP1, PGS1, INTS7, SNRNP35, SMG1, SKA3,
NUP153, RBM19, NAA25, PNKP, UBE2S, ATP6V1F, POP7, RMI1, PIGY, UTP14A, ACTR6, SLBP, H2AC20, H3-4, ELOF1, NDUFB3, SSX2, FBXW11, CCDC12, BTAF1, RNF216, NDUFB9, LLPH, SSB, PPIE,
NPAT, CRCT1, CDCA8, NUP43, TRIM49D1, NOL11, PSMD1, MTIF2, LCE2C, SKP1, WAC, TRAPPC2, COPS8, CENPL, MAGOH, USP17L5, FAR2, IGLON5, KRTAP4-11, CD8B, H2AJ, TMEM242, KIF4A, BANP, UBAP1,
PCF11, H3C15, CUL3, PSMB1, H2BC11, CCT4, ISY1, MTPAP, NDUFAF4, ALG10B, THAP1, ELP3, EIF5B, SOD2, LAMTOR3, RPTOR, PRPF39, PGK1, DPAGT1, TAF8, CHMP4B, NUP50, NLE1, MED19, PMPCA,
UTP11, DDA1, UTP4, POLE2, NCAPD3, PIK3R4, FSAF1, ZNHIT1, CENPI, PPAN, SASS6, POLR1E, NCF1, USE1, SYF2, LSM11, CWC25, FUBP1, MRPL57, ACIN1, GTF3C3, TAF2, ABCF1, METTL5, SRRT,
ATP5MGL, ATP5PF, RNPC3, RAD1, LIMS4, HSD17B10, FCGR1A, CENPT, COG3, DDX23, COG1, KIF14, MRPS35, MRPL23, ATXN10, TEDC1, ZNF285, DNLZ, PIK3C3, ALG13, HIGD2A, SEPHS2, MED14, LCE2B, PAF1,
MOCS3, SFPQ, UBR4, PSMD8, SUGT1, CYCS, MRPS34, SLC25A38, TRIM8, SKA2, GNG5, CITED2, METTL3, MED7, SNRNP27, GLRX3, EBNA1BP2, NOPCHAP1, ESF1, MRPL35, RWDD4, GOT2, MRPS18A, URB1, FAM86C1P,
VCX, GRWD1, ZNF492, RTF1, GLRX5, XPO1, DNAJA1, TEFM, NUDCD3, MRPL41, CDCA5, EGR2, RPL38, RTTN, PFN1, HINFP, SNRNP48, HUS1, GPATCH1, DIAPH3, RRP36, POLR1D, MRPL38, CUL1, KCMF1,
ZBTB17, CDAN1, USP37, GNL2, AP1S2, POU5F1, STIL, SMC2, H2AC6, DNAJB6, PELP1, USP8, AKIRIN2, PSMB6, CIP2A, ZMAT5, PSMG1, PWP1, PPP4R2, TAF1A, RPAP2, CBX3, RBMX2, PRPF6, NDUFB4,
TGS1, PGAM4, RBM8A, MRPL47, STRADB, GABPB1, NFYB, CDIN1, MT1E, FEN1, EIF4H, DDX55, SERBP1, PERP, SPRR1B, SUDS3, MED21, RANBP1, ARPP19, SLC39A7, TANGO6, DICER1, URB2, NUP62, GGTLC1,
RARS2, EIF5AL1, PA2G4, MRPL24, ZC3H3, LCE2D, ZNG1C, KRTAP9-4, PTTG1, CYB5R4, PLGLB2, SUGP1, ZNF830, GLE1, KRTAP5-1, ZNF143, RSPH9, EDC4, FURIN, BRCA2, ESCO2, CWF19L2, TTC14, NFS1, TRMT6,
ACTG1, POLR1G, WNT6, CENPS-CORT, CELSR2, CEP55, NOL12, ASH2L, MED18, CENPO, SUPT4H1, MARS2, DPPA3, SLC25A5, UBE2L3, CCP110, COX6B1, KDM8, RCC1L, RPS29, SVBP, SPDYE1, COQ2, AIRIM, MRPS31,
ZEB2, DEAF1, ZFC3H1, TAF5, CENPP, MRPS14, MED15, SRP68, NOLC1, CASTOR3P, VMA22, FLII, PPP1R14B, YARS2, PFDN1, TFAM, NRBP1, CNOT7, ECT2, MAD2L1BP, MRPS17, RAP1B, CENATAC, COIL, COPS3,
MPHOSPH6, EIF4E2, EIF4G1, RPUSD4, ARL4A, CCDC86, BACC1, LENG8, MED26, EP400, KRTAP10-4, MIX23, TTF1, NBAS, CMC1, NOL8, DHFR, BCL11B, KLRC2, CCAR1, ABHD17A, YLPM1, NUDT4, VCX2, CTU2,
UQCRH, METTL15, AKR1B15, VHL, MZT1, SNRPB2, MRPL51, EXOSC1, LIN52, RAD9A, TSEN54, LRPPRC, H2BC17, TRIM48, TYRO3, RICTOR, NOP53, UBAP2L, NBPF4, MIS18BP1, CENPQ, DYNLL1, MRPL36, ENAH, ARPC3,
ZC3H8, TRIM28, ADAT3, SINHCAF, FASN, PTMS, ANAPC11, YJU2B, NFE2L3, DNTTIP2, ZC3H18, PARL, TRMT10C, MTRF1L, ADH5, UCHL5, TFB2M, AK2, DDX5, YWHAZ, OSBP, PLA2R1, MIS18A, DAP, HDAC3,
BARD1, XAGE3, COX19, TRAPPC13, FOXM1, SAR1A, SSBP1, MRPS6, GPHRB, COX7B, NOC3L, ZNF236, DHX35, UPK3BL1, PDCD5, TTF2, HNRNPF, SLC30A9, RALBP1, RNF40, WDR55, SSX5, TUBE1, VEZT, CNOT1,
PRAMEF7, KRT81, NPHP3, SRF, KRTAP5-3, FBLIM1, KRTAP4-7, KRTAP5-5, DGCR8, LTF, POM121C, SMARCA5, H2AC18, AARS2, RPL26L1, TUBG2, OLA1, SLC9B1, SSX4, UQCRFS1, MRPL37, RPAP3, NAMPT, GPHRA, EEF2KMT,
SIN3A, NFYC, PTPMT1, TRIM49, KANSL1, SBNO1, KRTAP12-4, RBM22, MRPL16, ZRANB2, CDC40, ARPC4, STRAP, AHNAK, GCSH, HMGB3, RAD21, KIAA2013, PYROXD1, AJM1, MLST8, PTMA, PRP4K, CEPT1, DAP3,
SAMD9L, PRDX3, PRB1, EIF1AY, HS6ST1, NUP107, NDUFAF2, SMG7, ZNHIT3, FAM204A, FAM91A1, SMARCB1, NACA, LIMS3, PTPN11, FAM168A, MCTS1, ADSS2, E4F1, NDUFAB1, SLC25A33, PPP1R2, ARHGAP21, URM1, PDCL,
CXXC1, TCP1, VPS72, TBCC, REXO2, H2BC26, PRKRIP1, RDM1, NAF1, SPMIP10, ARHGAP24, UBE4B, NAPG, ASCC3, HIKESHI, AK6, GLRX, FNBP4, ZNRD2, SNAPIN, ZNF273, TMEM230, SLC25A3, CD3D

Screen: Cell-essential genes in MHH-ES-1
Genes with a Scaled Bayesian Factor (BF) greater than 0 were identified as fitness genes (hits) for this cell line in this CRISPR screen. The modified BAGEL analysis computed gene-level BFs by the sgRNAs by averaging them instead of summing them. A 5% FDR threshold was used.
Cells: MHH-ES-1 (Cancer Cell Line)
Setup: Timecourse, 14 Days
Phenotype: cell proliferation
